# Bis-Tyrphostin

Organism: Homo sapiens
Source: Enrichr library LINCS L1000 Chem Pert Consensus Sigs
Set type: genes differentially expressed after treatment with a drug or compound
Resource: https://maayanlab.cloud/sigcom-lincs/#/Download

Up-regulated or higher (249):
CHGB, PROM1, LUM, AOC1, ETNPPL, PCDH9, DLK1, FHOD3, ELOVL1, EHF, GFRA1, PLEKHS1, TST, RNASE1, CAP2, TGM2, CDC20, NR2F2, HSPB8, CCDC69, AGR2, MAN2A1, ALDH1A1, MYO1D, RBPMS,
YWHAH, TDO2, GPX2, GPX1, CTBP2, CREB3L1, SLC24A3, FCMR, CRYM, HP, LAPTM5, CA2, DCBLD2, TLR4, PTGDS, PHACTR2, SPON1, CENPB, ATP6V1D, SCNN1A, AKR1C1, CCK, F3, ANO1, CD81,
GRB14, HNMT, CPM, CDH11, BASP1, TSPAN5, PIGR, ASCL1, C2CD2, ID3, RARRES2, CTSC, FLRT2, MET, CD72, NAV3, GNAI1, HOXB2, PLAAT3, IL33, KCND3, SEMA3C, CHMP4A, BICC1, TFF3,
TGFBI, PLA2G2A, TUBB6, TMEM47, ENPP2, COPS7A, CFH, PEX2, C1R, NEBL, WFDC2, ALDH2, FUCA1, C1RL, KANK2, APBB2, HIPK3, NFASC, C4BPA, FADS3, LEFTY1, SPOCK1, ALCAM, VAMP8, VPREB3,
OLFM4, AUTS2, NPY, GABRA2, COMP, LGALS3BP, PPOX, RUBCNL, B4GALT1, HSPA1A, SLC43A3, GSN, SUV39H1, SST, TPD52L1, PCP4, L1CAM, TFPI2, GASK1B, SLC39A9, COG2, SLC46A3, GREB1, MMP12, ABR,
WFS1, NLRP2, SLC39A8, CDC123, CPA3, GLIPR1, RNF167, KRT7, AOX1, PAEP, TGFBR2, TSPYL5, MLXIP, C1QB, GRAMD2B, AMPD3, PLPP3, LYN, MS4A6A, NNMT, ST6GALNAC4, ADH1C, RGS4, PLEK2, TRIP6,
PER2, CP, HSPA8, TNS3, PLAU, SPTBN1, PLOD2, SORBS2, MAGED1, TNFSF10, CLDN10, HMGB3, HSPA14, LIMCH1, PSAP, ZFP36L1, RAB20, AHNAK2, PARVA, TRAF5, BAD, ERH, PRNP, CTSH, TCN1,
CYBA, STEAP3, RARRES1, MUC5B, NLGN4X, PTGIS, DEPTOR, ARPC1B, IGFBP4, MBP, AKR1B10, PEA15, EIF5A, CADPS2, LEPROT, MFAP5, CTSB, HLA-DQB1, FAM107A, TSPAN8, CH25H, EPS8, AKR1C2, SCRG1, SUCLG2,
RAB15, AMIGO2, SLC38A1, KCNN4, EREG, ZDHHC6, TPBG, EIF2S3, EVI2A, HSD11B1, CHST15, ASPH, SCG5, CORO1A, EPHX1, C1QA, PGAM1, SELENOT, DRAM1, MCM3, MOCOS, PLP1, AKR1C3, EPAS1, COL8A1,
CXCL12, TMEM176B, IGFBP2, HPRT1, SLC26A2, RAC2, ADIRF, MMP10, CHST1, ETS2, NASP, TRIM22, IGFBP5, WDR7, C1S, UCHL1, GREM1, SNX5, MAP7, SOX9, TPPP3, IL1R1, FAM171A1, GRIA2

Down-regulated or lower (246):
AAMDC ABCC1 ABITRAM ACSL3 ADGRG6 AGTR1 AHNAK AKAP12 ALG13 ANXA1 APOBEC3B AQP3 ARHGAP29 ARMCX6 ASS1 ATF3 ATP1A1 ATP6V1G1 B4GALT5 BCL10 BEX3 BHLHE41 CALML3 CAMK2N1 CAMSAP2
CAPN2 CASP10 CAST CBR4 CCDC86 CCL5 CD55 CD69 CDK14 CDK17 CDK6 CDKN1B CEP57 CFD CHSY1 CITED1 CKS2 CLEC11A CLIC3 CLINT1 COLEC12 CRABP2 CRY1 CRYBG1 CSTA
CTSV CXADR CXCL14 CYP1A1 CYP51A1 DENND1B DIAPH1 DNTTIP2 DSP DUSP5 ECPAS EFNA1 EIF1AY ELK3 ELP1 EMP1 EPHA2 F2RL1 FABP4 FBXW2 FEM1C FGFBP1 FZD10 GAD1 GCH1
GLA HABP4 HERC5 HILPDA HMG20B HMGCS1 HOMER3 HOPX HSD17B12 IARS2 IER2 IER5 IFI44 IFIH1 IGF2BP3 IKZF1 IL1RAP IL1RN IL2RG IL32 INSIG1 ISG15 ISG20 ITGAM JUP
KCNQ2 KDM5D KDM6A KLF10 KLF11 KRT13 KRT14 KRT15 KRT16 KRT17 KRT5 KRT6A KRT6B KYNU LAP3 LEF1 LPL LRRC15 LRRC17 LSM7 LY75 LYPD1 MAGEA1 MAGEA12 MAGEA3
MAGEA4 MAGEA6 MAOA MFSD12 MMP16 MRPS30 MSMO1 MT1E MT1F MT1G MT1H MT1HL1 MT1X MT2A MX2 MYO6 NDUFA8 NEDD9 NELL2 NETO2 NFATC3 NMRK1 NQO2 NTS NVL
NXT2 OSER1 PAK1 PAN2 PARP8 PCMTD2 PCOLCE2 PCSK5 PDE10A PDGFC PGAP1 PHLDA1 PHLDA2 PIKFYVE PIP PLAC8 PLCB1 PLEKHJ1 PPL PRAME PRPF4 PTGER4 PTGS2 PTN RADX
RALGAPA1 RHOC RNF128 ROBO1 RPL36 RPS4Y1 RRP8 RSF1 S100A10 S100A2 S100A7 S100A8 SCGB2A2 SCML1 SCML2 SERPINB2 SERPINB6 SERTAD2 SFN SIGLEC15 SLC16A6 SLC1A1 SLC2A6 SMCHD1 SNX10
SOCS2 SPRR1A SPRR1B SPRR2B SPRY1 SQLE SRPX SSX1 STK10 SYBU SYCP2 SYNGR3 TAGLN TAP1 TDRD7 TENM1 TFPI TKTL1 TLK2 TM4SF1 TMEM134 TMEM135 TMEM38B TMSB15A TNFRSF21
TP63 TRIM29 TSC22D3 TXN USP25 USP3 VEGFA VPS13A VPS28 VTCN1 WDR45B WLS XPNPEP1 YES1 ZFP36 ZNF14 ZNF140 ZNF184 ZNF217 ZNF518A ZNF84
